Set: GSK3B INHIBITION HUMAN GSE19736 SAMPLE 486
Species: Homo sapiens
Database: KEA3, kinase perturbations GEO library
Content: genes that change after a single kinase is perturbed (GEO study)

Genes (270):
CENPK, MYC, HPDL, ALOX12, MRTO4, DHCR24, CDC6, DCUN1D5, GMEB1, ZNF367, TRIP13, TUBA4A, SDF2L1, LMO2, LDLR, MSH2, SNORD14C, GOLGA8N, LACC1, TCTN2, ST8SIA4, AHSA1, SLC38A5, BUB1B, EXO1,
ACVR2B, MIR19B1, SLC27A2, CCNE2, CHRNA5, LYAR, MCM7, SMC2, FADS2, CLSPN, DUSP6, FAR2, ERO1A, MCM8, TDRKH, CHAF1A, WDR48, CCNA2, F2RL3, SPC24, EAPP, SPIN4, SHCBP1, PSAT1, GPT2,
TK1, MIR223, PIGW, ANKRD22, MIR155HG, CENPU, ALDH1B1, SLC2A5, UBALD2, CDC25A, NASP, TFRC, MIR221, DTL, PSMC3IP, MYBL2, EHD1, WT1-AS, CDK2, SYT2, HSPA4L, SQLE, PALS2, SLC2A1, MCM2,
RFC2, GMNN, TWNK, POLR3H, NCAPD3, IL3RA, NCF1, HSPA1B, NR1D2, PRSS40A, TFB2M, COQ8A, PTPRE, RFC3, KLRC4-KLRK1, PIM1, CCPG1, UTP15, MCM3, AGMO, ARL4C, KLHDC3, RAB18, ARHGAP44, GINS1,
UBALD1, EBP, CCM2, WT1, ACSL3, MTBP, SLC39A14, TFAM, GOLGA8O, PFKP, BICDL1, EZR, TENT5C, ITGA6, FEN1, ORC6, OCSTAMP, EMP2, H2AC4, RNF144A, CYP51A1, CHAF1B, ACAT2, PLK4, ARHGAP21,
PUS7, FOLH1, RAD51AP1, H4C14, CD151, LOC388022, SNORD14E, NLRP3, GINS2, GGT5, NOL6, SPRR2D, MCM6, XBP1, EXOSC5, DERL3, IGLL1, PTTG1, TAF4B, DENND11, ACSL1, PIH1D1, CD180, CASTOR2, MCM5,
RASGRP2, H4C15, KIF21B, H2AZ1, RPS6KA5, EGR1, DPH2, PPP1R27, LOC283588, ZWINT, LRP8, ISYNA1, GK, HSPA1A, HELLS, GPR84, KCNN4, PREB, MCAT, CCDC28A, DDIAS, NCS1, MSH6, SINHCAF, LZTFL1,
RRP12, AUNIP, BEX1, ANKRD18DP, DBN1, HSPE1, UBE2T, SLFN12L, LPCAT1, MNS1, RRM2, ASF1B, SLC38A2, PLXNA1, RHBDL3, ETV4, E2F2, LOC100130876, ERCC6L, ETV5, MAD2L1, BRIP1, CCL2, INSIG1, MSMO1,
RANBP1, APBB1, DIAPH3, CTDSPL, FAM32A, FBXO32, MCM10, HMGCS1, SEL1L3, CIP2A, CCR2, ADGRA3, ITGA5, CDC45, CENPM, CDCA4, TNF, CYTIP, ANKRD28, ECE1, B4GALT2, TIMP3, TLR2, NUF2, JADE2,
PAIP2, MSN, CD38, ESCO2, BRCA1, DHCR7, HERPUD1, HNRNPAB, IL1RAP, TFDP2, ITGB5, LY6E, H3C12, UNG, TRMT10C, E2F8, SERPINB8, H1-5, MOCS3, RB1CC1, RAD51, CENPH, PDCD4, SFXN1, CENPV,
CYP4Z2P, TEX30, SLC7A5, PBK, GINS3, TOE1, BLM, FABP5P3, AKR1C2, PRPS1, PIM2, NDRG1, SPC25, CDC42EP3, FOS, PDK1, SLCO4A1, GINS4, LGALS12, CEP76
